Organism: Homo sapiens
Source: Enrichr library LINCS L1000 Chem Pert Consensus Sigs
Set type: genes differentially expressed after treatment with a drug or compound
Resource: https://maayanlab.cloud/sigcom-lincs/#/Download

Up-regulated or higher (246):
ACOT9, ACOX1, ADAM10, ADD3, ADRB2, AFF1, AGL, AGPAT5, AK4, ALDH1A1, ALDH1A3, ANO10, APBB2, APOD, APOLD1, AQP1, AREG, ARG1, ASCL1, AUTS2, AZU1, BCAT1, BMP2, BMP4, BMX,
CACNA1D, CANT1, CARMIL1, CCN2, CCNE2, CD40, CD44, CD74, CD9, CDA, CDC20, CDC7, CDKN1B, CDKN2C, CDV3, CENPE, CEP55, CHD7, CHEK1, CHST15, CKAP4, CLC, CLIC3, CLPX, COL6A1,
COLEC12, CPB1, CPE, CRISP3, CSGALNACT1, CTSG, CXCL14, CXCL6, CYTL1, DAXX, DIO2, DLGAP5, DNAJC12, DNMBP, DPYSL3, ECPAS, EFHD1, EIF1AX, EIF4E, EIF5B, ELANE, ELK3, EML4, ENPP1, ERC1,
ERG, EXOC5, FBP1, FGFR1, FNDC3B, FRAT2, FSTL1, G0S2, GALNT7, GASK1B, GOLIM4, GPSM2, GRAMD2B, GTF2I, GTSE1, HEATR1, HELLS, HIPK3, HK2, HMGA2, HMGB2, HMGN1, HNRNPA2B1, HNRNPD, HOMER1,
HOXB6, HSPA13, HSPA8, IDE, IFRD2, IL1R1, IL6ST, IRS1, IRX5, ISOC1, ITGA6, ITSN1, JMJD6, KANK1, KCND3, KCNJ15, KCNJ16, KIF11, KIF14, KIF20A, KPNA4, LIPG, LMNB1, LMO3, LPL,
LRBA, LRP4, LRRC17, LY75, LYN, MAP3K1, MAP7, MARCKS, MGP, MMP12, MMP3, MMP9, MMRN1, MSANTD2, MSH2, MSL1, MT1HL1, MTAP, MYLK, NDC80, NFATC4, NFIB, NLRP2, NTRK2, NUDT9,
NUSAP1, OGA, OSBPL10, PAPSS1, PBX1, PBX3, PCDH9, PCLAF, PCNA, PDE4B, PDP1, PDZK1, PENK, PFKFB3, PI3, PLAT, PLBD1, PLIN2, PPBP, PPM1B, PRKDC, PRPF4, PSD3, PTBP3, PTCH1,
PTPRZ1, RAB13, RAB20, RAB23, RBM47, RHOBTB3, RTN4, SAP30, SCAMP1, SCARB2, SCG5, SCGB2A2, SCRG1, SCUBE2, SCYL3, SDC2, SEC14L1, SFRP1, SFRP4, SIRT3, SLC12A2, SLC1A1, SLC2A3, SLC35D1, SLC38A1,
SLC9D1, SMAD3, SMC1A, SMC2, SORBS1, SORL1, SPIN1, SPOCK1, SRC, SSX2IP, STOM, TBC1D9, TBL1XR1, TCN1, TERF1, TERF2, TGFBR2, THBS4, TIAM1, TIMM9, TMT1A, TMX4, TNC, TNFAIP6, TNIK,
TPD52, TRPS1, TSFM, TUBB2B, TWSG1, TXNIP, TYMS, U2AF1, UGDH, UPF3B, VCL, WDFY3, WEE1, WLS, WWP1, WWP2, ZBTB18, ZEB1, ZFP36L1, ZHX2, ZNF423

Down-regulated or lower (247):
CXCL10, IGFBP2, HMGB3, ANG, TAX1BP3, ASRGL1, HLA-DQA1, APOC2, KDELR3, CLEC3B, THY1, AKR1B1, DMBT1, BPIFA1, C1QB, PSAP, FGA, MAF, SERPINE2, RND3, TGM2, IFI27, VRK3, MUC16, ALDH3A2,
MS4A6A, UFD1, BAD, PITPNM1, NOTCH1, NEFH, HOPX, FOSB, LPAR6, ADCY7, MRPL48, HTRA1, NTS, AQP3, KIT, DDX3Y, ABHD6, CHAC1, DEFB1, VSNL1, CCR2, CES1, PITX1, NDUFA3, TGFBI,
RAD23A, ATF3, LGALS3, KRT7, SSR4, KDM5D, SLC6A14, NME4, AKR1C1, GCNT3, KRT6A, STEAP1, DHRS7, HACD1, EMX2, ABHD17A, CDK2AP2, KRT19, ATF4, SRD5A1, CEBPG, NUPR1, C1QA, FYB1, APOBEC3G,
SERPINF1, GYPC, SFTPD, CCK, UPP1, NKX3-1, MLPH, PON3, HLA-DPA1, ST6GALNAC2, ATP6V1D, COX8A, C2, ST6GALNAC5, OPTN, OTUB1, STXBP6, HERPUD1, RPS4Y1, ACTA2, MGST3, HPGDS, OPN3, RNASE6, FAM114A1,
CCL20, TNNT1, ITM2C, ABHD11, COG7, NOTCH3, MRPS2, GSTA4, ADAP1, CD55, ELOB, MSLN, SFTPA2, DIPK1A, IKZF1, SMARCD3, TMEM134, GAS6, OXA1L, CASP1, CPS1, SDC1, CHST2, CYP4B1, GSTP1,
EXT1, CD3D, AP2S1, EGFL6, ITM2A, RBM34, AHNAK2, CHST1, FGB, HLA-F, CEACAM6, DDIT3, LMO4, CTSD, NDUFV1, C7, MAGEA12, EFNA1, UQCR11, TRIB2, ASS1, MSMB, ABHD4, KRT81, XAF1,
COLEC11, AKR7A2, ME1, TCF21, CTNND1, CYB5A, SLC47A1, PFDN4, STAR, LGALS9, FGG, HIRA, AKR1C3, LCK, KRT13, CP, SCD5, DYRK3, PRDX2, CERS2, MAGEA6, TBX2, IFT27, RGS10, CTSH,
PPP1R15A, PLS3, SERPINA5, RTP4, EIF1AY, MMP11, PCCB, PRAME, VLDLR, RUNX3, NSG1, PIN1, VEGFA, EPHX1, HPGD, SLC6A8, LCP1, RAD51C, LXN, NR1H2, USP7, SLPI, DSP, ARHGEF28, MUC5B,
LY96, CLDN10, AKR1C2, DHPS, TNFAIP3, AHR, FCN3, FXYD3, NPIPB3, SFTPC, S100A14, SLC25A1, XPOT, RAB6B, CFB, MAGEA3, TPST2, BLVRB, DEPP1, GABRE, C3, PIR, PHLDA2, SH3BP4, RNF125,
KLF4, CCNB1IP1, SCGB2A1, ADA, ASNS, ZNF652, CHMP4A, APOC1, EIF5A, GADD45A, NRIP1, PDCD6, KLK8, KRT15, PAEP, CSTA, LCP2, FOLR1, KRT17, PYCARD, CEMIP, TFRC

Gene set: Levobunolol
